# Isoeugenol-1560 mg/kg in CMC-Rat-Liver-1d

Organism: Rattus norvegicus
Source: Enrichr library DrugMatrix
Set type: genes differentially expressed in rat or human cells and tissues after a compound
Resource: https://ntp.niehs.nih.gov/drugmatrix/

Up-regulated or higher (278):
Aadat, Abcb6, Abcc2, Abcc3, Abcc4, Abcf2, Acaa1b, Acaa2, Acadl, Acads, Acat1, Acox1, Acsl4, Acsm2, Acy1, Adh1c, Ahcy, Ak3, Akr1a1, Akr1b15, Akr1d1, Akr7a3, Alas1, Amfr, Aox1,
Apoa2, Apoc1, Apoe, Arg1, Tat, Atp5f1a, Atp5f1c, Atp5f1d, Atp5mc1, Bcap31, Btf3, C1qbp, C7h22orf23, C9, Canx, Cavin3, Cbs, Ccdc47, Cd3d, Cdv3l1, Ces1e, CES5, Chpt1, Cideb, Cisd3,
Cmbl, Coa5, Comtd1, Cops6, Cpt1a, Cpt2, Crat, Creg1, Creld2, Cuta, Cxcl10, Cyb5a, Cyp1a2, Cyp2c6, Cyp2e1, Cyp7a1, Decr1, Dnajc3, Dusp3, Dynll2, Ebpl, Eef1b2, Eef2, Ehhadh, Eif2s1,
Eif3g, Emc3, Enc1, Ephx1, Erp29, Etfb, Exosc5, Fabp1, Fam111a, Fam120a, Fam162a, Fbxo9, Fkbp11, Fkbp1a, Fth1, Gadd45a, Gars1, Gch1, Gclc, Gclm, Gdf15, Glyatl2, Gpat4, Grpel1, Gspt1,
Gsr, Gsta2, Gstm1, Gsta3, Gstp1, Gstt3, Hadhb, Hectd1, Herpud1, Hibadh, Hikeshi, Hmgcr, Hmox1, Hp, Hprt1, Hspa5, Hspa8, Hspb8, Hspe1, Ip6k1, Ipo4, Irak1, Isyna1, Kcna2, Klf15, L3mbtl2,
Lactb2, Lgals8, LOC120102456, Lrpprc, Macrod1, Manf, Marchf6, Mfn2, Mfsd2a, Mgmt, Mgst1, Mif, Mrfap1, Mrps12, Mrps30, Mrps35, Ndufa3, Ndufb7, Nit1, Nlgn2, Nme2, Nomo1, Nop53, Nop9, Npm1,
Nqo1, Nr0b2, Nrbp2, Nsun2, Nudt4, Nudt7, Nupr1, Orm1, Osgin1, Pabir1, Pacc1, Pbld1, Pcbp1, Pck1, Pdia3, Pdia4, Pgam1, Pgk1, Pgrmc1, Pitrm1, Plpp2, Pnpla2, Pold4, Polr2i, Pon1,
Ppa1, Ppcs, Prdx1, Psat1, Psma2, Psma4, Psma5, Psmb3, Psmb4, Psmb7, Psmc1, Psmc4, Psmd4, Psmd5, Psmd6, Psme2, Psme4, Ptgr1, Ptpn21, Rab5if, Rab6a, Rack1, Ran, Rapgef4, Rbbp7,
Rbis, Reep6, Retsat, Rexo2, RGD1309362, RGD1561181, RGD1563521, RGD1564906, Rnf10, Rpl10, Rpl10a, Rpl12, Rpl23, Rpl39, Rpl6, Rps19, Rps3a, Rps5, Rps6, Rps8, Rpsa, Sccpdh, Sdf2l1, Sdf4, Secisbp2l,
Selenbp1, Selenow, Sft2d2, Slc22a1, Slc22a18, Slc26a8, Slc27a2, Slc38a2, Slc38a3, Slc3a2, Slc48a1, Sod1, Sod2, Sqor, Srm, Srsf5, Srxn1, Stbd1, Sts, Sult1e1, Tardbp, Tars1, Tcp1, Tfrc, Timm13,
Timm23, Tmem14c, Tmem150a, Tmem205, Tmem41a, Tnfsf12, Tpt1, Tsku, Ttn, Txn1, Ubqln1, Ugdh, Ugp2, UGT1A6, Ugt2b15, Upb1, Usp14, Vdac2, Vdac3, Wbp2, Xylb, Yars1, Ybx3, Zeb1, Zfp354a,
Zfp598, Zwint

Down-regulated or lower (322):
Rab38, Lhpp, Fcgrt, Pon2, Scp2, Slc10a1, Tmem50a, Cyp2f4, Cept1, C3, Ibsp, Ctsh, Tsc22d1, Eci3, Dram2, Vps51, Echdc2, Abhd2, Cd74, Cpb2, Serpina10, Dusp11, Pc, Atp6v0b, Acss2,
Popdc2, C5h1orf50, Serpina3n, Abtb2, Tubb4b, Cd302, Lrp1, Clcc1, Macroh2a1, Atp5pb, RT1-Da, Luc7l2, Acox2, C1qc, Ssr2, Serpind1, Pxmp2, Lipc, Pmvk, Capn15, Rnls, Dpyd, Selenof, Kynu, Stt3b,
Ndufs7, Agxt2, HSD3B, Flna, Ddc, SULT1C1, Prodh2, Cela1, LOC120101643, Cyp2a2, Pts, Bri3, G6pc1, Cth, Slc25a30, Itih4, Baat, Gchfr, Ldhd, Skic8, Usp18, Trir, Rnase4, Plg, Smpd1,
Sparc, Cxcl12, C1qa, Oaf, Tmem176a, Pfdn1, Tbca, Wfdc2, Cyp4f6, Plaat3, Amacr, Fetub, Alcam, Smad5, Ang, Inhbe, Srd5a1, Nit2, Ethe1, Hmga2, Oas1k, Lamp2, Sumo3, Nsdhl, Pah,
Fgf9, Slc16a1, Nfe2l2, Papolb, Naxe, Serpina3m, Dapk1, Akr1c14, Rnf128, Gucy1b2, Ccdc126, Cdc50a, Pemt, Prkd3, Ca3, C5h1orf210, Col18a1, Nedd8, Cyp2c11, Ndufb8, Taldo1, Atp5mf, Bsg, Trpm7, Ccl6,
Asgr2, Tacr1, Uqcrh, Slc39a4, Psmg1, Pfdn5, Ghdc, Arhgef19, Alad, Hsd17b6, Sert1, Nrep, Abca8a, Ppp1r3c, A2m, Crot, Enpp3, Gbe1, Bckdhb, Hexa, Hnrnpm, Mgat4b, Ldhal1, Adora3, Pecr,
Mrps5, Hacl1, St3gal6, Mtarc2, Gckr, Mcee, Pdcd6ip, Gnmt, Clec4f, Cyp3a18, Rarres2, Gjb1, Lrpap1, Fcna, Churc1, Sult1a1, Slc19a2, Clpx, Yipf1, Otc, Nt5e, Atp5mc2, Crem, Zfand6, Uso1,
Itm2c, Insig2, Avpr1a, Acad8, Calm2, Stac3, Pdia5, Msmo1, Ankrd13c, Vkorc1, Dio1, Bkgd, Acsl1, Mpc1, Dmgdh, Cp, Nme3, Txnip, Pklr, Glod5, Selenop, Nr1h4, Mag, Gldc, Ndfip1,
C1s, Rdh11, Slc22a7, Aldh3a2, RGD1565889, Ssx2ip, Vegfa, Cib1, Apoa5, Rps11, Cnppd1, Tspan12, Urod, Cisd1, Prdx4, Ttc1, Akap4, Inmt, F10, Npc2, Prph, Ndufb11, Cd14, Slc34a2, Gamt,
Clp1, Fmo1, Slco1a1, Ndufa5, Hao2, Map2k5, Proc, Serping1, C4bpb, Isca2, Gdi2, Glul, Maob, Psmd2, Htra1, Tyrobp, Aadac, Slco2b1, Hrg, Pccb, Pnp, Ivd, Asgr1, Dnase1l3, C4bpa,
Cdc42, Tmbim6, Comt, Pigr, Dgat2, Clk4, Alb, Shmt2, Cops9, Acly, Pgap6, Mpst, Slpi, Pttg1ip, Acsl3, Atp5mc3, Spp2, Nnt, Serpina3c, G0s2, Apoa1, Abcb11, Gk, Sar1b, Lage3,
Dhtkd1, Smagp, Nptxr, Fabp7, Cpq, Tgoln2, Rnaset2, Ldha, Zfp36l1, Cope, Tmed7, Os9, Copb2, Cdo1, Mdh2, Mrps23, Ostf1, Pfkfb1, Fmo3, Mtch2, Csrp1, Hadh, Spcs3, Atp5po, Tmed10,
Khk, Tmem256, C1qb, Fgb, Sult2a1, Rbp1, Apcs, Tnfrsf9, Commd6, Lias, Cdh1, Sdhb, Mbl1, Sc5d, Sec22b, RGD1565157, Dcxr, Mrpl43, Fasn, Vps25, Slc37a4, Echs1
